Organism: Homo sapiens
Source: Enrichr library RNAseq Automatic GEO Signatures Human
Set type: genes differentially expressed between conditions of a GEO RNA-seq study

Up-regulated or higher (250):
ABI3BP, AC240274.1, ACAA2, ACO1, ACOX1, ACTG1, ADCK2, AGAP1, AGBL5, AGTPBP1, AHCY, AK4, AMACR, AP1S2, ARB2A, ARF5, ARHGAP32, ARPC1A, ATP13A2, ATP2B1, ATPSCKMT, BACH2, BBOF1, BCAT2, BEND5,
BFSP1, BGN, BICD1, BLCAP, BLMH, BMP2K, BP-2189O9.2, BPHL, BTG1, C17orf58, C20orf204, C9orf43, CASTOR2, CBR4, CBX5, CBX6, CC2D2A, CCNDBP1, CCNG1, CCNI, CDCA7L, CERK, CFL2, CGNL1, CHML,
CHP1, CLCN3, CLN8, CLTCL1, CLUL1, CNRIP1, COLEC12, CPT1A, CRACD, CTNNBIP1, CYTH3, DAGLA, DCTN2, DMTN, DPH5, DPY19L3, DSEL, EEF1B2, EIF2A, EIF3L, EIF4B, ENPP1, ERLIN2, EXOC6B, FABP5,
FAM168B, FANCE, FAR2P2, FBXO25, FGGY, FLRT2, FNDC10, FNDC11, FOCAD, FOXP2, FSCN1, GAB1, GASK1B, GATD1, GET1, GFRA1, GIPC2, GLP2R, GNG12, GNG7, GNPTAB, GP5, GPAM, GPR146, GPRASP2,
GSTA4, GTF2A1, GTF2IP4, H4C5, HACD2, HCRTR1, HNRNPA0, HNRNPA1, HOMER3, HSD3BP5, HTRA1, IFT122, IMPDH2, IPO5, KATNA1, KATNAL1, KCTD12, KIAA0232, KIAA0930, KIAA1549, KLHL4, KRABD2, KRAS, LRRC15, LRRC75A,
LTA4H, LTBP2, LYPD6, MAN1A2, MAP1B, MAZ, MCF2L, MDFI, MFAP2, MGMT, MKKS, MLF1, MLH3, MMP28, MRPS27, MTCL2, MTMR2, MXI1, MYH10, MYO1D, MYO5A, MYZAP, NALF1, NAP1L1, NAP1L3,
NBAS, NEK6, NETO2, NFIB, NNT, NT5DC2, OXA1L, PABPC4, PADI1, PCDH9, PCDHB3, PCDHGA11, PECR, PHKB, PKIA, PKP4, PLCB1, PLCD3, PLXNA4, PRADC1, PTDSS1, PTPN18, QSER1, RAB30, RAB3D,
RAB40B, RAB4A, REPS2, RNF152, ROBO1, RP11-113D6.10, RP11-140L24.4, RP11-1415C14.3, RP11-212D19.5, RPL15, RPL23AP82, RPL3, RPL5, RPL5P30, RPS27A, RPS3A, RPS6, RPS6KA6, SACS, SAMD1, SCAI, SELP, SEPHS1, SERINC2, SGMS2,
SH3PXD2B, SH3YL1, SLC23A2, SLC24A1, SLC25A3, SLC25A51, SLC25A6, SLC44A5, SLC5A3, SLC9A7, SLCO2B1, SMIM10L2A, SMO, SOCS7, SORT1, SPRING1, SRD5A3, STK39, STMN1, STRBP, SUMF1, SYN2, TBC1D1, TCFL5, TDRP,
TFDP2, THEM6, THSD7A, TMEM117, TMOD2, TMX2P1, TNFSF12-TNFSF13, TOP6BL, TOX2, TP53I3, TTC3, TTC3P1, UBE4B, UBIAD1, USP53, VAT1, VCF2, WDR26, WNT9A, XPNPEP3, YPEL1, ZBED3, ZMAT3, ZP2, ZSWIM5

Down-regulated or lower (250):
AC241377.1, ADAR, ADPRS, AGTRAP, ANK2, ANKFY1, ANO7L1, AP005901.1, APOBEC3G, APOL1, APOL2, APOL6, ATF3, ATP10A, AVPI1, B2M, B3GNT2, BATF2, BIRC3, BLZF1, BST2, BTN3A1, C1R, C1S, C2,
CARINH, CASP1, CCDC146, CCL4L2, CCL5, CD22, CD274, CD74, CD82, CFB, CFLAR, CH507-42P11.8, CLDN23, CMPK2, CMTR1, CNP, CR1L, CSAG3, CSF1, CSF2RB, CSF3, CSRNP1, CST3, CTSS, CXCL1,
CXCL10, CXCL11, CXCL5, CXCL8, CXCL9, CYLD, CYP51A1, DCP1A, DDO, DDX60, DDX60L, DHX58, DNAJA1, DSP, DTX3L, EIF2AK2, EPSTI1, ERAP2, ETV7, FBXO6, GBP1, GBP1P1, GBP2, GBP3, GBP4,
GBP5, GCA, GCH1, GIMAP2, GMPR, GNB4, GRIP2, GTPBP1, GTPBP2, HCG4P11, HELZ2, HERC5, HERC6, HES4, HEXD, HIRA, HLA-A, HLA-B, HLA-C, HLA-F, HMGCS1, HSH2D, HSPA1B, ICAM1, IDO1,
IFI27, IFI30, IFI35, IFI44, IFI44L, IFI6, IFIH1, IFIT1, IFIT2, IFIT3, IFIT5, IFITM1, IFITM2, IFITM3, IFNB1, IFNL3, IGFBP6, IL18BP, IL18R1, IL4I1, IL6, INSIG1, IRF1, IRF7, IRF8,
IRF9, ISG15, ISG20, JADE2, JAK2, JAK3, LAMP3, LDLR, LGALS17A, LGALS3BP, LITAF, LPIN1, LRRN2, LY6E, MAP2, MCL1, MFSD12, MLKL, MOB3C, MOV10, MT1M, MX1, MX2, N4BP1, NCOA7,
NEURL3, NKX3-1, NLRC5, NMI, NOCT, NUB1, OAS1, OAS2, OAS3, OASL, OGFR, OSMR, PANX1, PARP10, PARP11, PARP12, PARP14, PARP9, PATL1, PDCD1LG2, PHF11, PIK3AP1, PLA1A, PLAUR, PLEKHF1,
PLSCR1, PMAIP1, PNPT1, PPM1J, PPM1K, PRDX1P1, PSMB10, PSMB8, PSMB9, PSME1, RBCK1, RBM43, RHEBL1, RICTOR, RIGI, RNF114, RNF19B, RNF213, RP11-383F6.1, RSAD2, RTP4, SAMD9, SAMD9L, SAMHD1, SBNO2,
SCD, SECTM1, SHFL, SLC15A3, SLC25A28, SLC7A11, SMCHD1, SMTNL1, SOCS1, SOD2, SP100, SP110, SSTR2, STARD4, STAT2, STC2, SYNPO2, SYTL3, TAP1, TAP2, TDRD7, TENT5A, TLDC2, TLR3, TMEM171,
TMEM229B, TNFAIP3, TNFSF10, TRAFD1, TREX1, TRIM14, TRIM21, TRIM22, TRIM34, TRIM38, TRIM5, TRIM69, TYMP, UBA7, UBE2L6, UGT3A2, UNC93B1, USP18, XAF1, XRN1, XXBAC-BPG248L24.12, ZC3HAV1, ZCCHC2, ZDHHC4P1, ZNFX1

Set: Mycobacterium Cording Lymphatic Hlec GSE110564 1
Study: GSE110564
